# butein

Organism: Homo sapiens
Source: DSigDB
Evidence: expression signature from Connectivity Map microarrays

Down in MCF7 cells (5):
- CYP1B1 (cytochrome P450 family 1 subfamily B member 1)
- SMARCA4 (SWI/SNF related BAF chromatin remodeling complex subunit ATPase 4)
- LARP1 (La ribonucleoprotein 1, translational regulator)
- LOC100272216
- NFIB (nuclear factor I B)

Up in MCF7 cells (14):
- CEBPB (CCAAT enhancer binding protein beta)
- DNAJB9 (DnaJ heat shock protein family (Hsp40) member B9)
- GCLM (glutamate-cysteine ligase modifier subunit)
- GDF15 (growth differentiation factor 15)
- GGCX (gamma-glutamyl carboxylase)
- HMOX1 (heme oxygenase 1)
- HSPA13 (heat shock protein family A (Hsp70) member 13)
- OSGIN1 (oxidative stress induced growth inhibitor 1)
- PMAIP1 (phorbol-12-myristate-13-acetate-induced protein 1)
- SLC1A4 (solute carrier family 1 member 4)
- SLC7A11 (solute carrier family 7 member 11)
- TRIM16 (tripartite motif containing 16)
- TXNRD1 (thioredoxin reductase 1)
- VEGFA (vascular endothelial growth factor A)

Down in PC3 cells (2):
FMR1, CYP1B1

Up in PC3 cells (9):
DNAJB9 GCLM GDF15 HERPUD1 HMOX1 HSPA1A HSPA1B HSPA5 SLC7A11
